GSE236502 2 V 0 PACLITAXEL HUMAN
Homo sapiens, Enrichr library RummaGEO DrugPerturbations 2025

Study: GSE236502
Set type: genes differentially expressed after treatment with a drug or compound
Resource: https://rummageo.com/

Up-regulated or higher (28):
TPST2, HOXB9, BNIP3, C1S, NRXN3, CHKA, PABPC3, GNAS, ENHO, CNRIP1, MYO5A, RAB11FIP5, ID1, GRAMD1A, HOXB7, PKIG, SPATA6, RRAGD, GPX3, NBEAL1, TTC9, TUBB4A, GPC1, AZIN2, PRNP,
TGFB3, RPL10L, ARHGAP10

Down-regulated or lower (113):
COX7B2 ZNF875 CNTN5 REP15 RFLNA DAZ3 RBL1 PECAM1 ADAM2 PRB2 RDH16 SLC38A1 HAVCR1 DDO SMIM38 IFI16 GJB7 SOWAHD CLCA2 APOC2 HSP90AA1 S1PR4 CCDC83 ZNF547 CCR6
TMEM92 HMMR OOEP TCAF2 APOL3 PCDHB2 MEP1B SH3BP1 MAGEA3 XPNPEP2 CYP2B6 SPDYC CLEC12A TRIM22 DCAF8L1 DAZ4 R3HDML KCNA6 MZB1 PRSS51 PCDHGB2 NXF3 DENND2D TRIM40 ANOS1
KRTAP5-11 LGALS3 PRODH TMSB4Y APOBEC3B B3GALT5 PRSS41 ABHD12B MAGED4B CHST4 ACOX2 CREB3L1 IL36R CLEC18B TMEM253 PCDHB8 PCDH20 DNAAF19 SPAG16 BET1L FAM3D LCE1E IBSP ZACN ARHGAP40
TMEM263 BTN3A2 NKD2 MTMR9 HSP90B1 SPRN INSL4 ZNF134 MAGEC1 SLC47A2 IPCEF1 DAZ1 CHI3L2 APOD STYXL2 FAM90A1 PGA5 SLCO1A2 APOBR DAZ2 MYO1A RPS4Y1 CLDN14 TCEAL9 SOX14
POC1B-GALNT4 PCDHB12 CAV3 MUC4 SLC2A2 AURKC TCIM ECT2 TRAT1 CD8B TM4SF18 RNASE6 RRM2
